PLK1_knockdown_98_GSE27869
Homo sapiens, Enrichr library Kinase Perturbations from GEO

Study: GSE27869
Set type: genes differentially expressed after knockdown, knockout, mutation or overexpression of the named gene
Resource: http://www.ncbi.nlm.nih.gov/geo/

Up-regulated or higher (300):
AAR2, ABCB4, ADK, AGBL5, AKR1B1, AKT2, AKTIP, ALKBH3, AMDHD2, AMFR, AP1M1, APOC4, ARHGAP24, ASCL3, AURKA, AURKB, B3GALT6, BABAM2, BAG3, BEX3, BLOC1S2, BORA, BRD1, BRD8, BSCL2,
C14orf119, C1orf56, C1QBP, C8orf76, CA6, CABYR, CBR4, CCNB1, CCNF, CCT2, CCT4, CCT7, CD248, CD63, CDC20, CDK12, CDK8, CDSN, CDYL, CEP164, CEP68, CFDP1, CGN, CIAPIN1, CKAP2,
COA1, COMMD5, COPG2, CPSF7, CRLS1, CSF2RA, CSNK1A1, CSNK2A2, CTBP1, CYRIB, DCP1A, DCTD, DDRGK1, DDX23, DDX39B, DDX42, DHX37, DLG3, DMAC1, DNAAF5, DUSP10, E2F5, ECHDC1, EIF2B1, EIF3F,
ELL3, EMC9, ERMARD, F12, FAHD1, FAM107B, FERRY3, FEV, FEZ2, FLVCR1, FRMD4A, FRMD5, GADD45A, GATAD2A, GCDH, GDF9, GIMAP4, GLO1, GLUD1, GMPR2, GNAZ, GNPTG, GPBAR1, GSTK1, GSTO1,
GTF2F2, GTF2H3, GTF3A, H2BC11, H2BC7, HEBP1, HECTD4, HJURP, HMGB2, HNRNPA3, HNRNPR, HP1BP3, HSPA14, HSPA8, HYLS1, IGHMBP2, IMPG2, INF2, INKA2, ITGB7, JMJD4, KCNH1, KIF14, KIF18A, KIF2C,
KLK11, KNL1, KNSTRN, KRT31, KRTAP4-12, KSR1, LAMTOR2, LATS1, LIMK2, LOC81691, LPIN1, LRPAP1, LRRC28, MAGED2, MAP1LC3B, MARVELD1, MBTPS2, METTL8, METTL9, MGA, MKI67, MOB3A, MPHOSPH9, MRPL10, MRPS26,
MUS81, MYRIP, NAA10, NAA20, NAE1, NAXD, NBPF3, NCAPG, NDC80, NDUFA1, NDUFAF3, NDUFS4, NLGN1, NLRP1, NOL8, NOTCH1, ODR4, OPA3, P2RX6, PAFAH2, PAICS, PCBD1, PCDHA9, PCDHAC2, PCF11,
PCK2, PDE6D, PDIA6, PEX3, PIF1, PIK3R2, PIMREG, PITPNM2, PNPLA3, POLR2D, POLR3A, POMT1, PORCN, POU2F3, PPFIA1, PPP1R18, PPP2R5C, PRCC, PRDX1, PRG3, PSMB1, PSMB2, PSPC1, PTRH2, PTTG1,
PYM1, RAB14, RACGAP1, RARS1, RBM6, RCCD1, RCOR1, REEP3, RELT, RETREG2, RFT1, RHNO1, RIOK2, RMC1, RNF14, RNF170, RNF26, RNF7, RPAP2, RPL32, RPL38, RPS11, RPS24, RPS7, RRAGB,
RSBN1, RTL6, RUFY2, S100A7, SDHAF2, SESN2, SFSWAP, SGO2, SGPL1, SIGLEC7, SLC17A2, SLC17A9, SLC25A21, SLC25A5, SLC3A2, SLC41A1, SLC5A11, SLC6A17, SMAGP, SMG5, SMIM7, SNRPD2, SNRPF, SNX2, SOX7,
SPAG5, SPC25, SPCS2, SSBP3, STAMBP, STN1, SYNGR1, TACC3, TADA2A, TAF1C, TBPL1, TERF1, THEM6, THSD1, TIGAR, TM2D1, TMEM14A, TMEM150A, TMEM209, TMEM242, TMEM50B, TMUB2, TOMM7, TRIM4, TRIP10,
TROAP, TRPM2, TTI2, TTL, TTYH2, TUBE1, TUFM, UBE2E3, UBE2F, UBE2R2, UBE2S, UBXN11, UBXN8, USE1, USP4, VANGL1, WDFY1, XCL1, ZDHHC4, ZFTRAF1, ZMYND10, ZMYND8, ZNF490, ZNF783, ZYG11B

Down-regulated or lower (300):
TAPT1, FBXO9, CRMP1, LDLR, ACVR1B, ACP2, ZNF555, ZNF230, SAMM50, TTC9C, FBXO5, SMPDL3A, RIN3, ZNF510, KIF1A, ANKHD1, RAB13, FBXW8, MAP2K3, AKAP11, TCEANC2, NDST1, POLE2, DISP1, BIN1,
MMP8, SLC61A1, KYAT1, ZNF462, PJA1, METRNL, PSMC5, ENG, GTPBP1, BCL7A, APMAP, ASTE1, GZMM, ERCC6L2, NBAS, SLC30A4, RPS16, MEIS1, ACSM1, GTF2I, TMEM25, TERF2IP, ATP2B3, TP53TG3, CLTC,
UNC45A, UBOX5, LINC01007, TTC1, BUD31, LEFTY2, PLK1, SRSF7, PLP2, TMEM175, PIP, PRPS1, LRRC2, RAB3IL1, MR1, RPS15A, TMA7, NUP160, EIF1AX, ATP1A1, ZNF514, ITSN1, PSMA4, PAPOLA, ACSS1,
RUSC1, PRKCD, SPANXC, DRG1, NFAM1, RAD51D, PCDHB3, GRHPR, HSDL1, LRRC8D, ARHGEF11, RNASEH1, XKR8, TCHH, MAPK14, MED31, ATOH1, DCUN1D4, SETD1B, MAP3K5, NUB1, ACADM, ATP6V0B, LDHB, SSH1,
SERTAD4, CACUL1, SEC14L5, FAM53B, PGPEP1, PRRC2C, GGCX, RPS3, SLC39A1, USP31, SMPD1, GRAMD2A, FXR2, ESYT2, AP2S1, ZC2HC1A, PHYHIP, HNRNPH3, ZKSCAN4, CTTNBP2NL, SLC12A2, MS4A8, ZSCAN9, FBL, TMCO4,
CSTF3, GSK3B, DCSTAMP, POLR2B, ABCG8, SLC27A2, DDT, VTI1B, COX5A, NLRX1, HOXD9, POU2F1, CDR2, RNF41, ZNF616, PPIAP6, USP48, DCAF10, FUT4, FOXH1, ABCF1, SNX22, STX6, DAP3, CYP51A1-AS1,
ZNF133, PRAP1, DNAJC27, DDO, PLAC1, MACROH2A1, ATP5F1A, SMG7-AS1, NVL, SLC2A5, HNRNPC, LILRA4, XRCC6, DAAM1, DIABLO, FIBP, MPV17L2, ORAI1, NPY1R, MCAM, CELSR3, EFCAB11, EIF4B, HNRNPD, MSH6,
CYB5R3, ITGB2, IKBKG, TUBGCP5, IGBP1, UQCRC1, GTPBP3, HOXB4, FIS1, OCEL1, CNOT12, NIPAL3, MSTO1, PLA2G3, RPUSD4, GYPC, ASGR2, RNF113A, DDI2, GHITM, L2HGDH, GNL1, MLC1, NDUFA12, SS18L2,
SRSF3, PLPP1, EIF2B3, CNNM3, KAT6A, IGFBP1, TIMM21, NTNG2, SRGAP3, MAFG, SDHD, KLF7, MARCO, ECE1, SF3A3, GUF1, GNRH1, NLRP4, SLX1B, MBD2, DHRS4, RPS27, TONSL, PSMD1, SLC2A3,
COX15, NEDD9, LNPEP, FAM20A, PPFIA3, ST6GALNAC6, HLCS, RHOT2, CMPK1, UGT2A1, CNIH1, GPR157, CTR9, COCH, HNRNPK, SLC44A4, NDUFS3, LYSMD4, NACC1, SMC5, HINFP, MPLKIP, S1PR3, PDLIM1, PAFAH1B3,
RGL1, WASF2, GON7, RBM23, TSFM, MAN1A1, IP6K2, DERL1, KIF13B, CCN2, CERS4, NDUFB11, BTN3A2, AAK1, CROT, THBD, PLPP6, NME3, TSEN2, CNN2, STYK1, LTB, HSPB7, FANCF, PFKFB4,
EMP3, CALCOCO2, MON1A, MPZL1, RIMS1, GPANK1, TIMD4, REXO2, GEMIN5, CCDC22, DYNC1H1, BAALC, LIN7A, PNP, VEGFC, MRPL52, COQ8B, SLC43A1, TSTD1, MARK2, TBC1D9, CCND3, FGF11, NUDT22, HTRA2
